Gene set: ADORA2A knockdown 96h A375
Species: Homo sapiens
Database: Enrichr library L1000 Kinase and GPCR Perturbations
Set type: genes differentially expressed after knockdown, knockout, mutation or overexpression of the named gene
Resource: https://clue.io/

Up-regulated or higher (300):
ABCD1 ABCG5 ACTG1 ACTR2 ADAM30 ADCY3 ADRA1A AEN AGFG1 AGO1 AGRP AKIRIN1 ALX4 ANGEL1 AP3B1 APBA3 APEX1 APIP APOM APOOL ARFGEF2 ARMC6 ARMCX5 ARSB ASCL3
ATG5 ATP2B4 ATP5MC3 B4GALNT1 BCAS2 BCL11B BCO1 BLCAP BNIP3 BST1 C1orf115 C3orf18 CA11 CCDC22 CDH3 CDH7 CDK5R1 CEBPA CHN2 CIDEA CNNM1 COL18A1 COPS2 COQ4 COQ7
COX5B COX7A2L CRHR2 CRK CTDP1 CTDSPL CYP2C19 DCAF13 DCTN5 DCTN6 DDHD2 DDX28 DLGAP4 DNAJC3 DSTYK DUS2 E2F3 EDC3 EEF1A1 EHD4 EIF3G EIF3J ELP3 ERICH1 ERP44
ETAA1 EXOC7 FAM20B FAM215A FASTKD4 FHIT FLJ13224 FN3K FOXB1 FOXO4 FRAT2 FYN GABRR1 GALK2 GDF11 GEMIN7 GFRA2 GLYR1 GNG11 GOLGA8A GOLGB1 GOSR2 GPN2 GPR4 GPR85
GTF3C5 GYG2 HCG4 HMGCL HOMER2 HOXD9 HPS6 HS3ST3B1 HTR1A IAPP IL13RA1 INO80D INTS3 INTS6 IRF4 ITGA9 ITGBL1 JADE3 JHY JRKL KANSL3 KCNA4 KDM3A KDM5A KIF21B
KIF2A KIF5C KIFC3 KLHL26 KLHL7 LARP7 LAS1L LDLR LIPE LPAR4 LRRC3 MAP2K5 MAPK14 MAPKAP1 MASP2 MAX MBD2 MCAT MCM3AP MED18 MGAT1 MORC1 MRPL46 MRPS11 MRPS27
MRPS33 MRTFB MRTO4 MST1L MTF2 MTX2 MYF5 MYO5A MYO9B MYT1L N4BP2L1 NBR2 NDUFAF4 NDUFB3 NDUFS6 NEU2 NGRN NLRX1 NMB NPHP4 NPHS1 NR0B2 NR1I3 NRBF2 NTAN1
NUCLEOLIN NUDCD3 NXPH4 OCLM ODZ3 OSTF1 P2RX7 P2RY10 PALB2 PAX2 PEG3 PEX11B PFKP PGLS PIK3C2G PLEKHO2 PLIN2 PMVK PPARA PPP1R26 PPP4R2 PQBP1 PRRX2 PSMA5 PTPRM
PXDC1 PXMP4 PYROXD1 RABGGTA RAP1GAP RARS1 RASSF4 RBM26 RBM7 RBMX2 RCVRN RGS14 RIF1 RIOX1 RIT1 RNF40 RPL23A RPL27 RPL41 RPL5 RPL9 RPLP0 RPS12 RPS13 RPS15A
RPS18 RPS28 RPS2P45 RPS4X RRP12 SCAPER SCTR SERGEF SH2D1A SHH SLC1A4 SLC25A4 SLC9A3 SMG5 SMG8 SNX13 SOX2 SPTLC3 SQOR SRM SRPK2 SSX7 ST3GAL6 ST8SIA1 STK4
STX8 SUGP1 SUPT6H SURF2 TAX1BP3 TBCD TGFBR1 TICAM1 TIMM17A TIPARP TK2 TLCD3A TMEM120B TMEM185B TNFRSF1B TOR1A TPK1 TRAF6 TRAP1 TRBC2 TRMT9B TRPC6 TTI2 TUBGCP2 TXNRD3
UFL1 UTP14C UTY VDAC3 VENTXP1 VPS41 WARS2 WDR25 XIAP XYLB YIPF6 YJU2 ZFP69B ZFY ZGPAT ZKSCAN8 ZNF135 ZNF16 ZNF174 ZNF208 ZNF484 ZNF614 ZNF668 ZNF780B ZPR1

Down-regulated or lower (300):
RAD21L1, SLC5A4, RPS5, NRP1, DAPK2, DNM1, ATP8B1, ENGASE, BORCS8, TUBGCP4, ACVR1B, ADAMTSL4, SNTB2, RPAIN, NOS1, MAST2, GRK6, FAF2, DLEU1, TCP10L3, DISC1, FAIM2, MCF2, LRRC37A3, ZPBP,
RPL21, MIA2, ESRRA, SLC46A3, MKNK2, CDC7, TAAR2, IGHG1, RIBC2, LTBP3, SH3GL3, B3GALNT1, ZNF550, AHCYL2, PRPH2, YBX2, PCDHGC3, RAD51D, TUBGCP5, ALPP, HIVEP3, HLA-A, GTF2F1, TMEM243, ELF3,
RECQL5, FRAS1, IFT46, HNF4G, CYTH4, ITSN1, CYP3A4, ADH6, OR7E156P, TMEM144, USP21, MOG, CDKAL1, PCSK6, S100A5, MGAT5, RBM39, CBR1, HNF1A, RMND5B, RPLP2, TMLHE, ZNF224, SLC5A3, ANP32A-IT1,
GGH, RAB6A, ADRA1B, IKZF3, GML, APOL5, LAPTM4A, MIER2, TOP3A, PTGIR, IL18RAP, OGG1, DALRD3, TMEM50A, SYNGR1, CCDC134, NFKBIA, DYNC1H1, CCDC144A, EXOSC1, RPL10, KLHDC8A, RUSF1, OAS1, NPAP1,
AAK1, FRK, IL36G, ARHGEF16, NIN, VPS53, MAP1LC3C, KRT84, HGC6.3, ADGRE3, BICDL1, ASH1L, VEZT, KRT36, NBL1, TSC22D2, IGHD, SCAND2P, TWIST1, TMEM214, USP34, TNK1, PDCD4, PIGN, NPRL2,
CFAP74, ALPI, OPN3, TTC22, TM9SF1, BSN, SPATA31F2P, TMEM62, BID, ABCA2, OR5I1, LPA, IFT140, SLC22A4, PRIM2, MCFD2, SYDE1, FARSA, RGL1, GLP2R, H4C6, CSF2, PDE8A, STK38, FMO6P,
PHEX, ARL3, TTPA, WDR62, TRIM10, MTMR7, ARID1A, IQCB1, UCP3, LARP4B, OXCT1, TAS2R4, TRMT61B, FAM89B, ZC3H7B, MGC13053, LOC100507284, MEP1B, FBXL8, LUZP2, ARMC8, OR52A1, MASP1, FGF16, GSTA3,
TMEM209, SIGLEC8, CACNG1, SLCO4A1, KRT35, ITGB1, VLDLR, H2BC3, MAS1, TAAR3P, FPR1, PFN1, KCNK13, LIME1, CPN2, CSAD, SKP2, PHC3, CYP2B6, ASCL2, FGF23, SIK2, COL5A3, CABP5, TRADD,
SPICE1, DMWD, PKD1P1, ALOX12B, PRICKLE3, ZZEF1, HAB1, ZNF675, CHN1, ALPG, ABCG4, SLC6A20, SLC35B1, DUSP26, TAS2R13, RABGAP1, TENM4, RHO, AKAP5, ZNF695, KCNJ3, DNPEP, TUBA4B, RPS14, THRAP3,
SPRY4, GYS1, NENF, PIDD1, TBX6, PTTG2, ADAMTS6, NDUFC1, PRY, CYP2U1, DPH5, BMP5, PIK3C3, EFS, SNAP25, MAPRE3, KLHL35, APLNR, TNFAIP2, TSPAN3, METTL16, CRYBB3, MARCKS, UBA7, ZNF355P,
POLR2C, TIMELESS, ENTPD2, NHEJ1, HRH2, LIPC, NRTN, TUBG2, EXPH5, ICAM1, OR7E14P, SLC6A13, DOCK9, TTPAL, SLC24A2, ATG16L1, CROCCP2, PAGR1, RIPOR1, TAS2R14, SOX4, PRKD2, GPR75, ENPP4, ITSN2,
RPL3L, ASAP3, SEMA6C, NOVA1, GOLGA2, KDM5B, NOL6, GYPA, HAUS2, C1R, BTNL8, GSN-AS1, NEUROD4, VRK3, HIKESHI, LRP10, OMG, RUNX2, RIN2, ADAMTS7, IFNA1, STAMBPL1, MYOZ3, MROH9, HIF1AN
